trimethylcolchicinic acid-2146
Homo sapiens, Harmonizome dataset CMAP Signatures of Differentially Expressed Genes for Small Molecules

Set type: small molecule perturbation
Association: gene-small molecule associations by differential expression of gene following small molecule perturbation
Measurement: gene expression by microarray

Increased expression (99):
- ABCG2 (ATP binding cassette subfamily G member 2 (JR blood group))
- ACACB (acetyl-CoA carboxylase beta)
- APAF1 (apoptotic peptidase activating factor 1)
- APC (APC regulator of Wnt signaling pathway)
- APOH (apolipoprotein H)
- ATAD2B (ATPase family AAA domain containing 2B)
- ATF3 (activating transcription factor 3)
- ATRN (attractin)
- BLTP1 (bridge-like lipid transfer protein family member 1)
- CAMSAP2 (calmodulin regulated spectrin associated protein family member 2)
- CASK (calcium/calmodulin dependent serine protein kinase)
- CCNK (cyclin K)
- CD59 (CD59 molecule (CD59 blood group))
- CD79B (CD79b molecule)
- CDKAL1 (CDKAL1 threonylcarbamoyladenosine tRNA methylthiotransferase)
- CNNM4 (cyclin and CBS domain divalent metal cation transport mediator 4)
- CPNE7 (copine 7)
- CSF2RA (colony stimulating factor 2 receptor subunit alpha)
- CUL5 (cullin 5)
- CXCL8 (C-X-C motif chemokine ligand 8)
- DDR1 (discoidin domain receptor tyrosine kinase 1)
- E2F1 (E2F transcription factor 1)
- EGR1 (early growth response 1)
- ENTPD7 (ectonucleoside triphosphate diphosphohydrolase 7)
- FAM131A (family with sequence similarity 131 member A)
- FZR1 (fizzy and cell division cycle 20 related 1)
- GAL3ST4 (galactose-3-O-sulfotransferase 4)
- GNA11 (G protein subunit alpha 11)
- GNG11 (G protein subunit gamma 11)
- GSK3A (glycogen synthase kinase 3 alpha)
- H2BC10 (H2B clustered histone 10)
- H2BC15 (H2B clustered histone 15)
- HCAR3 (hydroxycarboxylic acid receptor 3)
- HIC2 (HIC ZBTB transcriptional repressor 2)
- HIPK3 (homeodomain interacting protein kinase 3)
- HLA-DOA (major histocompatibility complex, class II, DO alpha)
- IFT140 (intraflagellar transport 140)
- IL1B (interleukin 1 beta)
- JUN (Jun proto-oncogene, AP-1 transcription factor subunit)
- KHDRBS1 (KH RNA binding domain containing, signal transduction associated 1)
- KIAA0319L (KIAA0319 like)
- KIDINS220 (kinase D interacting substrate 220)
- LOC100131510
- LOC257152
- MAFB (MAF bZIP transcription factor B)
- MAP4 (microtubule associated protein 4)
- MCL1 (MCL1 apoptosis regulator, BCL2 family member)
- MCTP2 (multiple C2 and transmembrane domain containing 2)
- MED28 (mediator complex subunit 28)
- MFAP3 (microfibril associated protein 3)
- MLLT10 (MLLT10 histone lysine methyltransferase DOT1L cofactor)
- MTAP (methylthioadenosine phosphorylase)
- MTARC1 (mitochondrial amidoxime reducing component 1)
- NIPAL2 (NIPA like domain containing 2)
- NPY6RP (neuropeptide Y receptor Y6, pseudogene)
- NSD3 (nuclear receptor binding SET domain protein 3)
- PALLD (palladin, cytoskeletal associated protein)
- PAPSS2 (3'-phosphoadenosine 5'-phosphosulfate synthase 2)
- PDIA2 (protein disulfide isomerase family A member 2)
- PDZK1IP1 (PDZK1 interacting protein 1)
- PEX11A (peroxisomal biogenesis factor 11 alpha)
- PFKFB4 (6-phosphofructo-2-kinase/fructose-2,6-biphosphatase 4)
- PHLDA1 (pleckstrin homology like domain family A member 1)
- PIK3IP1 (phosphoinositide-3-kinase interacting protein 1)
- PLD1 (phospholipase D1)
- PMS2P3 (PMS1 homolog 2, mismatch repair system component pseudogene 3)
- POU5F1B (POU class 5 homeobox 1B)
- PPP1R15A (protein phosphatase 1 regulatory subunit 15A)
- PSD3 (pleckstrin and Sec7 domain containing 3)
- PTEN (phosphatase and tensin homolog)
- PTGIR (prostaglandin I2 receptor)
- PTGS2 (prostaglandin-endoperoxide synthase 2)
- RBMS3 (RNA binding motif single stranded interacting protein 3)
- RND1 (Rho family GTPase 1)
- RUNX1 (RUNX family transcription factor 1)
- SAA3P (serum amyloid A3, pseudogene)
- SAT1 (spermidine/spermine N1-acetyltransferase 1)
- SCAMP5 (secretory carrier membrane protein 5)
- SERPINE2 (serpin family E member 2)
- SGPP1 (sphingosine-1-phosphate phosphatase 1)
- SKIL (SKI like proto-oncogene)
- SLC16A4 (solute carrier family 16 member 4)
- SLC35C1 (solute carrier family 35 member C1)
- SLCO1C1 (solute carrier organic anion transporter family member 1C1)
- SMURF1 (SMAD specific E3 ubiquitin protein ligase 1)
- SPAG8 (sperm associated antigen 8)
- SPTAN1 (spectrin alpha, non-erythrocytic 1)
- TNFAIP3 (TNF alpha induced protein 3)
- TRAF1 (TNF receptor associated factor 1)
- TSC22D1 (TSC22 domain family member 1)
- UBR2 (ubiquitin protein ligase E3 component n-recognin 2)
- VAMP1 (vesicle associated membrane protein 1)
- VPS13D (vacuolar protein sorting 13 homolog D)
- WBP4 (WW domain binding protein 4)
- WRAP53 (WD repeat containing antisense to TP53)
- ZBTB22 (zinc finger and BTB domain containing 22)
- ZCWPW1 (zinc finger CW-type and PWWP domain containing 1)
- ZMIZ2 (zinc finger MIZ-type containing 2)
- ZNF862 (zinc finger protein 862)

Decreased expression (96):
PSRC1, RAC3, DNMT3B, GNL3LP1, CHRNA9, CENPT, CA11, ALS2CL, DUS1L, RABL6, KCNMB1, RHBDF1, STIMATE, TPRA1, RPP25, YY2, EFNA3, CDC20, RAB13, APOBEC3C, CARF, MST1, UBQLN4, TUT1, DEPDC1,
DLGAP5, CSF1R, SELENOW, PARG, ROGDI, CSGALNACT1, RNF2, TNFRSF14, CXCR2, SLC22A14, ATAT1, DTX4, PSKH1, PADI1, CIDEB, SLC44A1, STAT5A, H4C11, LYPLA2P1, CDCA3, SP4, IFT81, OXCT2, TAB1, CCRL2,
CDKL3, ZNF749, DNAJA4, CCT6B, KLF1, FCHO1, IGLL3P, ABCC6, RAB3IL1, EPHB6, MAP3K1, CYP17A1, CBX7, UBIAD1, P2RY1, CCDC9, FKBP9, EEF1AKMT3, POLL, MGC12488, NECAB3, CES3, PCDHGB5, ACAD10, BBOF1,
TMEM184B, TNFSF9, H4C3, KIF20A, TEC, TSPAN32, CCDC106, TTC23, PLK1, H2AC8, SLC38A12, NBEAL2, PROS1, MYBL1, PMFBP1, OR12D2, MANSC1, CD3D, CCDC85C, SEMA3G, UBE2C
